# CDK4_knockdown_85_GSE27869

Organism: Homo sapiens
Source: Enrichr library Kinase Perturbations from GEO
Set type: genes differentially expressed after knockdown, knockout, mutation or overexpression of the named gene
Resource: http://www.ncbi.nlm.nih.gov/geo/

Up-regulated or higher (300):
RAB22A VAX2 LAMTOR2 CHD8 FBXO30 HGF WDR37 RELN PPM1G DCAF10 OSTF1 CCDC9B HMOX2 NDUFS4 KCNK13 TMEM41B UVRAG SIRAL1 SKIC2 NCOA1 MEAK7 PMEPA1 SNRPF CASP9 AGFG2
NUDT2 H2AZ2 DYRK4 FBXW11 CZIB PAN2 COMMD9 HOXA5 PARD3 GTPBP10 SP1 RPAP1 RPS15A VPS26C KIF1B MRTFB SCN8A EPC2 MLNR SENP5 USP20 FZR1 POP5 RIT1 ESD
TMEM127 CEP57 MRPS10 CCDC28B RGS3 POU2F1 PSMD4 LOC401052 MBD1 KDM3A EMC7 GSPT2 MAST3 FOXN3 ARL6IP5 DENND5B VPS13D TRIM45 LGALS8 SOS2 EPB41 SSR1 RTCB LSM2 MUS81
AMOTL2 ZDHHC16 ALPK3 WDR74 DDX1 ZNF266 STX2 SLC43A1 CASS4 TROAP CD276 ARHGEF9 HOXA11 LCMT2 MTHFR ZNF654 TLR4 ZBTB20 DHX8 PI4K2A ZNF548 EBNA1BP2 BTRC OR10R2 VAPA
UNC5C SNORD114-3 IP6K2 ZSCAN5A SLC30A7 PLIN2 INTS12 ACYP2 MRPL19 SEPTIN7 PHKG1 ARHGEF12 BRD9 RPS9 TMOD4 EPN1 ENKD1 PTCD3 HMCES FBXO2 SREK1 RPLP2 C18ORF21 DTNA TACR1
FRMD4A NSUN7 SETD2 KPNA5 NIN CSTF3 TSPOAP1 FAM186B TNRC6C KDM4C TTC8 NCBP2AS2 LPXN NDRG3 INF2 VAMP8 TIMP3 IL4R ZFP36L1 C2CD2 PRORP NIPAL3 TRAM2 TRAPPC2 DRD2
ASF1B PLCD3 EIF3B TBC1D19 DNAJB12 DERL2 PRKAR1A COMMD1 FAM171A1 ZBTB34 PCTP WDR91 MPND ELP4 SNX17 RPS14 CIB1 DENND3 EIF4G3 DHX35 SORBS2 COPS6 CEP41 LIG1 SPCS2
DYNLL1 PGBD3 MPP1 CIAPIN1 METRN C8orf76 CHID1 CENPP RPS11 C1orf198 LRRC42 TRIP10 ECHDC1 ADO OPHN1 WRAP53 WASHC3 IRAK4 AP1M1 SUGT1 KCTD13 MEMO1 TIMM8B CCNDBP1 BABAM2
YIPF6 BCKDK PTPRA BICD2 CAMK2G ABCB6 ZNF304 HUWE1 RPS16 ZNF83 SCRN3 HSPA8 ETFB UBE2L3 ELOC MITF MPC1 TSEN2 CTNNA3 APOC4 CDC42 HELZ TNRC6B DMD OXCT1
LOC153811 ACAP3 PELO NTN3 ABHD14B TSPAN3 IFT88 AGPAT4 NAXD UPF2 FARP2 RAB8A MRPS28 ZMAT2 N4BP2L2 GNL1 TSFM NDUFA1 FBXO8 ST13 MPC2 CCT7 BUD31 LUC7L2 LGALSL
COA1 ALAS1 NMT2 SEC14L1 CBFA2T2 USP4 RPL7 ZFYVE19 GSR REEP3 MAFG NDEL1 OSGEPL1 NCK1 EMSY ARHGDIB DCAF13 KATNA1 EIF4EBP2 SEC22A S100A16 CXorf38 PUS3 NUP93 SRM
MTM1 TTC5 GDAP2 MBD2 AAGAB MUL1 HSD17B10 EEF1AKMT1 PAFAH1B3 UBE2I HACD1 TRMT5 NDUFB4 ATMIN PPP4R2 ATL3 HEBP1 TMEM243 ZNF585A HIBCH C9orf78 ESS2 PPHLN1 PDS5A SLC2A5

Down-regulated or lower (300):
AAR2, ABCF2, ABCG1, ABLIM3, ACADSB, ACAT1, AGPAT3, AMDHD2, AMFR, ANGPTL2, ANKH, ANKRD36B, APOLD1, APPL1, ARFGEF3, ARHGAP4, ARHGEF11, ARHGEF15, ASAH2, ATCAY, ATF6, ATP5F1C, ATP5PF, ATP6V0E1, BAG2,
BCL7A, BID, BRD1, BSG, C10orf95-AS1, C19orf12, C1QBP, C6orf15, CAPN5, CARD11, CCNYL1, CDC23, CDC73, CDCA8, CDK2, CDK4, CDK5, CDKN1A, CDV3, CHRND, CLPTM1L, CNOT4, COBLL1, COQ8B, COX10,
CPNE3, CPSF1, CREBL2, CROT, CSNK1E, CSTF2, CSTF2T, CXCL1, DAP3, DCAF7, DCLRE1A, DCTD, DDI2, DDX42, DECR2, DEDD, DHX38, DNAJC3, DPY19L3, DTWD1, DYRK1A, E2F4, EEF1B2, EIF3M, ENG,
ERAL1, ERRFI1, FAABTP, FAHD1, FBXO21, FBXW4, FEM1B, FERRY3, FLYWCH1, FNTA, FOXJ2, FUCA1, GABARAPL1, GADD45A, GARRE1, GBGT1, GBP3, GEMIN5, GINM1, GLRX5, GMNN, GMPR2, GNB4, GNPDA2, GNPNAT1,
GOLM1, GPATCH2, GPN2, GPX7, GTF2F2, HEIH, HMG20B, HNRNPDL, HP1BP3, HYAL3, HYI, IGF1R, IKBKE, IKBKG, INPP5A, INTS3, JAGN1, KCTD15, KDM2B, KIF3C, KLHL18, KLHL42, KNSTRN, KPNB1, KRT76,
LARS2, LIN7A, LMBR1L, LMO2, LRPPRC, LSMEM1, MANBAL, MAP7D3, MAPK13, MAPK1IP1L, MAPK9, MARCHF5, MAVS, MCAM, MCM10, MED29, MED6, METTL17, MGME1, MICAL3, MIEN1, MIF4GD, MKNK1, MMADHC, MOB3B,
MON1A, MRPL1, MRPL12, MRPL51, MRPL52, MSANTD3, MSRA, MSX1, MTCH1, MTFMT, MTX2, MZT1, NAGA, NANS, NCAPD2, NCOA3, NDUFAF1, NETO2, NGLY1, NHLRC2, NKIRAS2, NME8, NPTX2, NT5C2, NUBP2,
NUDCD3, NVL, ODF2L, OPN3, ORC4, OSBPL10, OSBPL1A, PECAM1, PGBD1, PI4KB, PLS3, POLDIP2, POLH, POLR2K, POLR3C, POMGNT2, PPFIA1, PPME1, PPP1CA, PPP1R17, PRKX, PRMT5, PRRG1, PSMA4, PTP4A2,
PTPRD, PUF60, PWP2, QTGAL, RABIF, RAP1GDS1, RBBP9, RBM38, RFX7, RMND1, RNF111, RNF115, RNF26, ROR1, RPIA, RPL18A, RPL19, RPS13, RPS24, RRAS2, S1PR3, SAMSN1, SAP130, SCCPDH, SCML1,
SEPT5-GP1BB, SH3GLB1, SHQ1, SLC23A2, SLC35B1, SLC43A3, SMR3B, SMTN, SPAG7, SPOUT1, SRD5A3, SRP72, SRR, SRSF9, STX6, SUSD5, SYNGR1, TBCK, TBXA2R, TCEAL1, TCEAL9, TCF12, TGOLN2, THSD1, TIA1,
TIMM10B, TIMM17B, TIMM21, TINF2, TLE1, TLK2, TMEM132A, TMEM143, TMEM184B, TMEM216, TMEM260, TMEM38B, TMEM50B, TMEM51, TMX4, TNFAIP1, TNIP2, TOMM40, TOMM70, TRAPPC3, TRIM25, TRIM6, TRMT112, TRRAP, TSLIG3A,
TTC4, TTI2, UBE2D4, UBXN1, USP31, USP37, UTP11, UTP25, VDAC3, VMA12, VPS25, WDR59, WDR73, YWHAH-AS1, ZC3H13, ZFAND1, ZMAT5, ZNF107, ZNF300, ZNF45, ZNF506, ZNF692, ZNF7, ZNF764, ZYG11B

Study: GSE27869
